CPC016 A549 24H-sb 218078-10.0
Homo sapiens, Enrichr library LINCS L1000 Chem Pert

Set type: genes differentially expressed after treatment with a drug or compound
Resource: https://clue.io/

Up-regulated or higher (39):
- CTRB2 (chymotrypsinogen B2)
- GOSR1 (golgi SNAP receptor complex member 1)
- RECK (reversion inducing cysteine rich protein with kazal motifs)
- JPT2 (Jupiter microtubule associated homolog 2)
- CEP43 (centrosomal protein 43)
- DCAF6 (DDB1 and CUL4 associated factor 6)
- ABCA6 (ATP binding cassette subfamily A member 6)
- RRP1B (ribosomal RNA processing 1B)
- NR1H2 (nuclear receptor subfamily 1 group H member 2)
- SH3BP5 (SH3 domain binding protein 5)
- DDIT4 (DNA damage inducible transcript 4)
- CEP83 (centrosomal protein 83)
- GNL3L (G protein nucleolar 3 like)
- CD6 (CD6 molecule)
- PSMB10 (proteasome 20S subunit beta 10)
- ABCA5 (ATP binding cassette subfamily A member 5)
- ARID5B (AT-rich interaction domain 5B)
- EMC7 (ER membrane protein complex subunit 7)
- CLDN7 (claudin 7)
- STK10 (serine/threonine kinase 10)
- PHKB (phosphorylase kinase regulatory subunit beta)
- AQP1 (aquaporin 1 (Colton blood group))
- CIB2 (calcium and integrin binding family member 2)
- APOE (apolipoprotein E)
- HLA-DRA (major histocompatibility complex, class II, DR alpha)
- DICER1 (dicer 1, ribonuclease III)
- ESYT1 (extended synaptotagmin 1)
- CCL18 (C-C motif chemokine ligand 18)
- GLO1 (glyoxalase I)
- NREP (neuronal regeneration related protein)
- CDK16 (cyclin dependent kinase 16)
- CEP104 (centrosomal protein 104)
- ARHGAP25 (Rho GTPase activating protein 25)
- LDLRAP1 (low density lipoprotein receptor adaptor protein 1)
- BAZ2A (bromodomain adjacent to zinc finger domain 2A)
- ASIC3 (acid sensing ion channel subunit 3)
- AKR1B1 (aldo-keto reductase family 1 member B)
- ABCF1 (ATP binding cassette subfamily F member 1)
- CDK4 (cyclin dependent kinase 4)

Down-regulated or lower (85):
- ABCE1 (ATP binding cassette subfamily E member 1)
- ACOX1 (acyl-CoA oxidase 1)
- ADD3 (adducin 3)
- ANK2 (ankyrin 2)
- ANKRD12 (ankyrin repeat domain 12)
- APOA1 (apolipoprotein A1)
- APOOL (apolipoprotein O like)
- APRT (adenine phosphoribosyltransferase)
- ATP1B1 (ATPase Na+/K+ transporting subunit beta 1)
- ATP2A3 (ATPase sarcoplasmic/endoplasmic reticulum Ca2+ transporting 3)
- ATP6V1D (ATPase H+ transporting V1 subunit D)
- BCLAF1 (BCL2 associated transcription factor 1)
- BIRC2 (baculoviral IAP repeat containing 2)
- BTD (biotinidase)
- C14orf93 (chromosome 14 open reading frame 93)
- CASKIN2 (CASK interacting protein 2)
- CCL18 (C-C motif chemokine ligand 18)
- CD81 (CD81 molecule)
- CEP68 (centrosomal protein 68)
- CLN3 (CLN3 lysosomal/endosomal transmembrane protein, battenin)
- CLU (clusterin)
- CNOT3 (CCR4-NOT transcription complex subunit 3)
- CNOT8 (CCR4-NOT transcription complex subunit 8)
- CUL9 (cullin 9)
- DEFB1 (defensin beta 1)
- DOCK6 (dedicator of cytokinesis 6)
- DPYSL4 (dihydropyrimidinase like 4)
- ECPAS (Ecm29 proteasome adaptor and scaffold)
- ELAVL4 (ELAV like RNA binding protein 4)
- ENSA (endosulfine alpha)
- EP300 (EP300 lysine acetyltransferase)
- GABRG2 (gamma-aminobutyric acid type A receptor subunit gamma2)
- GALE (UDP-galactose-4-epimerase)
- GAPVD1 (GTPase activating protein and VPS9 domains 1)
- GNG5 (G protein subunit gamma 5)
- GRM1 (glutamate metabotropic receptor 1)
- HAX1 (HCLS1 associated protein X-1)
- HNRNPA3 (heterogeneous nuclear ribonucleoprotein A3)
- IFI44L (interferon induced protein 44 like)
- IFRD1 (interferon related developmental regulator 1)
- IGF2R (insulin like growth factor 2 receptor)
- IGFALS (insulin like growth factor binding protein acid labile subunit)
- IL22RA1 (interleukin 22 receptor subunit alpha 1)
- IL27RA (interleukin 27 receptor subunit alpha)
- JMJD7 (jumonji domain containing 7)
- JUN (Jun proto-oncogene, AP-1 transcription factor subunit)
- KCND3 (potassium voltage-gated channel subfamily D member 3)
- KCNN2 (potassium calcium-activated channel subfamily N member 2)
- KIAA0319L (KIAA0319 like)
- KIFBP (kinesin family binding protein)
- KLK13 (kallikrein related peptidase 13)
- KNL1 (kinetochore scaffold 1)
- LINC00574 (long independently transcribed non-coding RNA 574)
- LOC100170939
- MAGOHB (mago homolog B, exon junction complex subunit)
- MAPK9 (mitogen-activated protein kinase 9)
- METTL4 (methyltransferase 4, N6-adenosine)
- MFNG (MFNG O-fucosylpeptide 3-beta-N-acetylglucosaminyltransferase)
- MIA2 (MIA SH3 domain ER export factor 2)
- NOC2L (NOC2 like nucleolar associated transcriptional repressor)
- NOS2 (nitric oxide synthase 2)
- NOTCH2 (notch receptor 2)
- NPHP4 (nephrocystin 4)
- NPM1 (nucleophosmin 1)
- NPRL3 (NPR3 like, GATOR1 complex subunit)
- NTRK2 (neurotrophic receptor tyrosine kinase 2)
- PATJ (PATJ crumbs cell polarity complex component)
- PGM1 (phosphoglucomutase 1)
- PLEKHH3 (pleckstrin homology, MyTH4 and FERM domain containing H3)
- POU3F2 (POU class 3 homeobox 2)
- PPIA (peptidylprolyl isomerase A)
- PPID (peptidylprolyl isomerase D)
- PPP2R5D (protein phosphatase 2 regulatory subunit B'delta)
- PRAF2 (PRA1 domain family member 2)
- PROS1 (protein S)
- PRR5 (proline rich 5)
- PTPN13 (protein tyrosine phosphatase non-receptor type 13)
- RAB11B (RAB11B, member RAS oncogene family)
- RADX (RPA1 related single stranded DNA binding protein, X-linked)
- RPAP1 (RNA polymerase II associated protein 1)
- SNHG20 (small nucleolar RNA host gene 20)
- TRAM2 (translocation associated membrane protein 2)
- ULK2 (unc-51 like autophagy activating kinase 2)
- ZFAND5 (zinc finger AN1-type containing 5)
- ZNF132 (zinc finger protein 132)
